Perturbed factor: IRX1 (DataSet_01_227)
Species: Homo sapiens
Database: KnockTF
Method: differential expression after knockdown or knockout of a transcription factor or cofactor; direction is not given

Most changed genes, in the source's order (500):
GFRA1, TFF1, FBP1, NEFH, PRSS21, PADI2, CRYAB, CYYR1, MIA, MSLN, HBQ1, LRRN4, HAVCR1, TMEM163, FOXG1, SCUBE2, PTGER1, CALCR, MYEOV, UGT2B7, SLC38A5, BATF, OLFM1, BST2, HSPB2,
KCNJ16, CTCFL, DSCAM, GREB1, LOC284379, CA10, MALL, PRR15L, IL1A, HMCN1, ELAVL2, DEGS2, SEMA3D, AGR2, ITM2A, TNFSF18, GDA, TSPYL5, BCAS1, CAVIN2, HBE1, RET, TINAG, TFF3, SLCO2A1,
CCN5, HS6ST2, MSMB, SERPINA5, POU5F1, UGT2B11, AGR3, TNF, LIPC, PRLR, HORMAD1, MFAP5, PTGDS, ESR1, GADD45G, UNC13C, POU5F1P4, ADAMTS19, SDR42E1, CLIC3, SELENBP1, SCNN1B, LUM, PROM1, KLHL35,
UGT2B10, YBX2, SCNN1G, CA4, SGCG, PHYHD1, CXCL12, MMP7, REC8, ASCL2, ZNF415, PCP4, NKX6-2, KRT13, MX2, TMEM139, CLDN1, PLPP7, EFS, LINC02913, RAMP3, SLC6A15, MAFB, APOD, ICAM2,
TMPRSS2, CALML5, UGT2B4, SLC24A3, ARHGAP36, GGT5, NUP210L, ADAMTS5, CXCL14, PRG4, LXN, HMGCLL1, LUZP2, CD3D, MGP, EPPK1, EDIL3, TMT1B, CDSN, SLCO2B1, ELAPOR1, MAP1LC3A, PDE8B, KIAA0408, KRT75,
INHA, MPZL2, ALDH1L1, SPDEF, SYNPO2, DIO1, REG4, ADRA2C, CP, PCLO, PUDP, HES5, NPY1R, RERG, CDH18, LY96, EGR4, TXNIP, AGMAT, ROR1, PDE1C, CFAP251, RFLNA, ZNF90, PPP1R14A,
GABRG3, LIF, KRT16P3, GNGT2, IGFBP5, UGT3A2, ABCB1, MAMDC2, NPPB, PTPN7, INA, NOS3, KCNK10, SERPINB7, HAPLN1, NRK, CCDC83, SYCP2, KLRC4, MBP, GPC3, NYNRIN, MMP23B, LINGO3, KCNB1,
GAP43, RBP4, MYPN, OR4E2, SCIN, SLC27A6, TARP, HHIP, KLRC2, GPR143, MYO7B, SPP1, PKP1, TNXB, HSH2D, KLRC3, SYT1, DENND2D, FSTL4, ACOT4, CDH26, NLRP10, PDK4, LINC01599, PHYHIPL,
CMKLR2, SULF1, MUC2, ZNF585A, MACF1, TCHH, PCDH10, RASIP1, KLRC1, SBSN, KCNH4, ANK3, RHEX, AK7, CEACAM5, CDC50B, IL32, IRX4, PRDM13, SLC46A1, ANKFN1, TSPAN8, CD53, CTSF, KRT6B,
VGLL3, TRIML2, RFPL4B, A2M, SLC2A9, KRT14, S100A14, STAG3, SUSD3, ZNF527, DMD, LOC440173, NCAM2, ACTG2, PLAGL1, AQP12A, SPINK2, DGAT2, TLR2, GALC, TIMP4, MMP23A, CLCN4, BCHE, CLCN5,
NTS, MPIG6B, BICC1, TPTE, ITGA10, SLCO4C1, LCE3E, AFAP1-AS1, TACSTD2, ENPEP, BEX2, SUCNR1, ANXA9, LYPD3, GABRB3, ELF5, CACNG7, SIDT1, SULT1C2, KCNV1, LYPD1, NR0B1, RHBDL2, LDHC, PLA2R1,
SPINK6, PALM3, CACNG4, MYO5C, POTEG, KCNK17, COL4A6, UPK1A, TTC39A, CDH1, EREG, PSG11, POF1B, LCP1, ACSM3, CLEC4E, PROM2, IL1B, GBP2, KCNJ3, LRTM2, MACC1, MAF, VWCE, HPD,
UTS2R, SERPINF1, IL36R, CBFA2T3, ALDH3B2, KAAG1, ITGB2, KRT222, NKX6-3, KCND1, ZNF662, EFHD1, NUDT16L2P, MUC20, SYT16, COL1A1, HS3ST6, ZNF404, KLK11, ITGA6, EFHB, SLC1A2, SPAM1, OPTC, KCNK2,
ZNF347, CABCOCO1, KALRN, MST1R, CRYBA2, PTPN6, GPR171, NRCAM, ST6GALNAC2, NCCRP1, BAIAP2L2, PLEKHA6, FXYD3, CD40, SEZ6, BICDL2, NDP, INPP4B, TMEM59L, EMILIN1, GRAMD2B, TMEM151A, GRM4, ZNF568, SLC39A4,
MIXL1, PVALB, LRFN5, MAJIN, HSD3B7, ACAN, CA3, SERPINA3, ZNF790, TNIK, ZNF702P, SYTL5, VSNL1, VTCN1, LHX1, FAAH, CFAP144, FABP6, ACOXL, ABCA7, OSR2, IQSEC3, LEFTY1, LY6G6D, KIAA0319,
OPRD1, ACSL5, MARCO, CD1D, MDGA2, SPINK13, ESAM, RHCG, RIMBP2, GALR2, ST8SIA1, HCLS1, CTRB2, CXCL6, DLX3, PADI1, OVOL1, UGT1A1, RARB, GUCY1B2, IGSF10, NFATC4, CHRNE, HOPX, GRHL2,
CAPN9, FAM50B, HNF1B, NES, TMPRSS13, MAL2, KLK6, GPR150, RHO, ZNF667, MCOLN3, SYT6, RASGRF2, HLA-DRB1, FOXE3, IL24, ZNF385D, PSG4, RYR1, WDR72, GLIS2, SUSD2, GPR39, GPR22, TH,
KCNS1, ELOVL2, KRT34, IFI44, ZNF569, ZBED2, HCK, ZNF683, RDH12, TSPAN18, ZP3, C11orf52, DPYSL4, OR5H14, KRT17, CST6, GMPR, KYNU, SEMA3B, PREX2, CLDN4, SRSF12, KRT33B, P4HA3, TCIM,
RAB25, UGT2B17, HNMT, RAB17, TNFRSF14, NIPAL2, DOK7, RTBDN, ANGPT1, SELENOP, TFCP2L1, RHBDD1, LHB, NTRK2, TRPM2, SYBU, PSG2, HRH3, TNFRSF10D, KLRK1, VWA5B1, ILDR1, SLC17A9, XIRP1, DIAPH2,
GRB7, COL9A1, KRT16, KLF2, FN1, PSG5, AMZ1, AJAP1, TTLL7, PCBP3, NECTIN4, TMEM150B, PTPRN, EPHX2, GRHL3, CYP2W1, OR5H1, P2RX3, RGS4, NXNL2, PSG1, KCNJ2, GPC4, TNFRSF1B, C15orf62
